Gene list: CPC006 HA1E 24H-BRD-K44241590-11.1
Species: Homo sapiens
Database: Enrichr library LINCS L1000 Chem Pert
Set type: genes differentially expressed after treatment with a drug or compound
Resource: https://clue.io/

Up-regulated or higher (58):
- ABCC5 (ATP binding cassette subfamily C member 5)
- ACTL7A (actin like 7A)
- AHR (aryl hydrocarbon receptor)
- ALDH7A1 (aldehyde dehydrogenase 7 family member A1)
- ALG12 (ALG12 alpha-1,6-mannosyltransferase)
- AMACR (alpha-methylacyl-CoA racemase)
- AQP1 (aquaporin 1 (Colton blood group))
- AQP7 (aquaporin 7)
- AQP9 (aquaporin 9)
- ATP6V1D (ATPase H+ transporting V1 subunit D)
- BCL2L10 (BCL2 like 10)
- BCL7A (BAF chromatin remodeling complex subunit BCL7A)
- BHLHE40 (basic helix-loop-helix family member e40)
- CA4 (carbonic anhydrase 4)
- CAV1 (caveolin 1)
- CCDC106 (coiled-coil domain containing 106)
- CCDC144A (coiled-coil domain containing 144A)
- CDC40 (cell division cycle 40)
- CDC42EP4 (CDC42 effector protein 4)
- CDH3 (cadherin 3)
- CHAC1 (ChaC glutathione specific gamma-glutamylcyclotransferase 1)
- CHAT (choline O-acetyltransferase)
- CHP2 (calcineurin like EF-hand protein 2)
- CLDN7 (claudin 7)
- CLN8 (CLN8 transmembrane ER and ERGIC protein)
- COL4A3 (collagen type IV alpha 3 chain)
- COMMD8 (COMM domain containing 8)
- CPOX (coproporphyrinogen oxidase)
- CYP51A1 (cytochrome P450 family 51 subfamily A member 1)
- DDX18 (DEAD-box helicase 18)
- DLX5 (distal-less homeobox 5)
- DNAJB4 (DnaJ heat shock protein family (Hsp40) member B4)
- FBXO11 (F-box protein 11)
- FERMT2 (FERM domain containing kindlin 2)
- FHL1 (four and a half LIM domains 1)
- FKBP1A (FKBP prolyl isomerase 1A)
- GPATCH1 (G-patch domain containing 1)
- HDAC6 (histone deacetylase 6)
- HLA-DMA (major histocompatibility complex, class II, DM alpha)
- IDS (iduronate 2-sulfatase)
- JPT2 (Jupiter microtubule associated homolog 2)
- KNL1 (kinetochore scaffold 1)
- LINC01565 (long independently transcribed non-coding RNA 1565)
- MLEC (malectin)
- NR0B1 (nuclear receptor subfamily 0 group B member 1)
- NR0B2 (nuclear receptor subfamily 0 group B member 2)
- NR2E3 (nuclear receptor subfamily 2 group E member 3)
- NUP62 (nucleoporin 62)
- PGAM1 (phosphoglycerate mutase 1)
- PLS1 (plastin 1)
- PVR (PVR cell adhesion molecule)
- RB1 (RB transcriptional corepressor 1)
- RPS6KB1 (ribosomal protein S6 kinase B1)
- RUVBL1 (RuvB like AAA ATPase 1)
- SH3BP5 (SH3 domain binding protein 5)
- SLC14A2 (solute carrier family 14 member 2)
- TBC1D1 (TBC1 domain family member 1)
- ZNF862 (zinc finger protein 862)

Down-regulated or lower (40):
- GORASP2 (golgi reassembly stacking protein 2)
- PRCP (prolylcarboxypeptidase)
- ALDOA (aldolase, fructose-bisphosphate A)
- H2AX (H2A.X variant histone)
- AJAP1 (adherens junctions associated protein 1)
- C11orf71 (chromosome 11 open reading frame 71)
- ATP6V0E1 (ATPase H+ transporting V0 subunit e1)
- PPFIBP2 (PPFIB scaffold protein 2)
- ITGA4 (integrin subunit alpha 4)
- CLEC1B (C-type lectin domain family 1 member B)
- CENPN (centromere protein N)
- HADHA (hydroxyacyl-CoA dehydrogenase trifunctional multienzyme complex subunit alpha)
- BAHD1 (bromo adjacent homology domain containing 1)
- GRM1 (glutamate metabotropic receptor 1)
- CYP4B1 (cytochrome P450 family 4 subfamily B member 1)
- ALDH9A1 (aldehyde dehydrogenase 9 family member A1)
- BTD (biotinidase)
- ITGB5 (integrin subunit beta 5)
- RGS2 (regulator of G protein signaling 2)
- DPT (dermatopontin)
- ELOC (elongin C)
- TMEM230 (transmembrane protein 230)
- ALDH1A2 (aldehyde dehydrogenase 1 family member A2)
- ARHGAP28 (Rho GTPase activating protein 28)
- CTSZ (cathepsin Z)
- TMEM97 (transmembrane protein 97)
- CD7 (CD7 molecule)
- TBC1D31 (TBC1 domain family member 31)
- PPIA (peptidylprolyl isomerase A)
- CBLL1 (Cbl proto-oncogene like 1)
- JMJD7 (jumonji domain containing 7)
- NOTCH1 (notch receptor 1)
- CTAGE11P (CTAGE family member 11, pseudogene)
- ANKRD49 (ankyrin repeat domain 49)
- CDKN2D (cyclin dependent kinase inhibitor 2D)
- ISG20L2 (interferon stimulated exonuclease gene 20 like 2)
- GULP1 (GULP PTB domain containing engulfment adaptor 1)
- CA12 (carbonic anhydrase 12)
- CCDC25 (coiled-coil domain containing 25)
- CCDC59 (coiled-coil domain containing 59)
